CMTR2
Homo sapiens, CM4AI KOLF21J CRISPRi Gene Perturbation Atlas, Harmonizome

Up-regulated genes (265):
IRX4, EIF4A2, KLK7, HSPA8, PNLDC1, PRR15L, FAM167B, LAT2, PLTP, GGH, HMGN1, RASSF3, SPACA1, NRM, LGALS14, SPINK13, CFAP69, DUOXA1, ARAP2, FAM90A26, APBB1IP, CYS1, SLC5A7, BRINP3, ZNF8,
PFKFB1, C20orf144, OTUD6A, TSPAN32, UMAD1, ZBED6, PAIP1, CD34, KCNC2, SPMAP2L, OAS3, MRPS34, PRSS33, NPY2R, PTGER4, AVPR1A, TMEM82, CD300E, CTNNA3, SLC2A1, MMRN2, GPR35, APOC4, OR5V1, SCNN1D,
IL2RA, WWOX, PACSIN3, MYEOV, OLFML1, BTBD16, IZUMO3, RBIS, SYNDIG1, GJD2, FOXN4, TNIP3, TRMT11, CAPN8, TAF1, PLCB1, CREM, GOLGA8Q, ARPP19, SPATS1, GPT, LY6G6C, CLEC4G, VN1R1, HYPK,
CFDP1, ZNF556, SOX1, FFAR2, MARCHF6, SNAI2, PRAP1, NCKAP5, CLEC5A, OMD, MGAT4D, PAK2, PABPC1L2B, LRRC74B, RSPH6A, IL26, POLA1, ATP13A4, POLD2, ZFP62, CAPNS2, SKOR2, HS3ST6, RAP2B, CASP4,
TWIST1, CCDC27, RNF43, DNM2, ABCB11, MR1, CFHR3, RASL10A, CLEC19A, VPS28, SRGN, TEX48, MZT1, PTCRA, MEPE, LAMTOR2, TICAM1, CMPK2, S100P, SFTPD, MUC22, PHTF1, KLF17, CELA3B, SLC38A7,
EMC8, UBE2U, PCYT1A, NIPBL, IKZF4, TM7SF3, MCEE, SPATA32, TMEM276-ZFTRAF1, TAS2R5, RGPD4, PCDH8, OR1D2, CLHC1, RPL39, AFG1L, DNTT, FOSL1, TRPM5, WEE2, OSBPL1A, GARIN1A, KHDC3L, RSL1D1, PCDHA7,
SH3TC2, DGCR6, RER1, SSU72, BFSP2, TNFRSF10D, OR5B2, PASK, ZNF829, MAP3K7CL, SVOPL, PYCR1, ADORA3, SLCO2B1, MC5R, GJB1, CCR4, TATDN1, NTN4, KLF10, NKPD1, FKBPL, SLC22A16, CRIP1, SLC34A1,
SULT2A1, C22orf31, NIM1K, GPR19, PDCD6IP, MRPL52, MEOX1, RAD1, SCAF8, HRG, USH1G, TMEM229A, METRNL, TTC36, SYN2, ERVFRD-1, TRIM27, RHOJ, TXNL1, IL17B, ZNF687, SF1, TANGO6, RGS8, TNFRSF6B,
RPLP0, BTNL3, OXSR1, PNLIP, OR2AG1, STARD4, TMEM160, ATG7, TMEM151A, TTC24, IMPG1, SOX9, PARL, PPP1R17, CDON, KRT12, MYH8, PIWIL1, ODAPH, AQP10, HMX3, GRIN3A, B3GAT3, WFDC10A, COXFA4L3,
POU4F1, FAM221B, AP4M1, OR5A1, PLIN3, ANKMY2, IFITM10, PTTG1, MPZL2, MEIOSIN, PCDH11X, SLC22A10, RGCC, UBE2V2, ITGB7, PRH2, SCARA5, PGR, GCSAML, ECM1, SCEL, ERAL1, MYOM2, ALDH8A1, CCNA1,
DNMT3A, MUC5B, ITK, PCDHGB1, ERFE, DNAJA1, MEST, NLRP14, CATSPER3, ARHGAP20, TOMM20, MUSK, TRIM32, MMP9, SLC26A4
